# Genes Down-Regulated In HD Vs Control iPSCs After 130 D Of Differentiation GSE109534

Organism: Homo sapiens
Source: Enrichr library HDSigDB Human 2021
Set type: gene signatures collected for Huntington's disease research
Resource: https://www.hdinhd.org/

Genes (18):
ACSBG1, ASIC2, ATP10B, CDKN1A, CPNE5, CXCL14, INPP5D, LHX6, MT3, NEAT1, NPAS1, NRGN, NTNG1, PCDHA2, PCDHA3, PKIB, PTCHD4, SPTB

Study: GSE109534
